Cd8 Treated Dot1L Inhibitor GSE108694 1
Homo sapiens, Enrichr library RNAseq Automatic GEO Signatures Human

Study: GSE108694
Set type: genes differentially expressed between conditions of a GEO RNA-seq study

Up-regulated or higher (250):
ACSL6, ACVR1B, ADAP1, ADPRH, AHRR, ALDH5A1, AREG, ARHGEF10, ARHGEF12, ARK2C, ARL2BP, ARMC5, ARSD, ASTL, ATF5, ATP8B4, B3GNT5, BTG2, C3, C3orf18, C7orf57, CARD10, CATSPER1, CCR1, CCR6,
CD164, CD276, CD69, CDHR1, CEBPA, CEP104, CERCAM, CHMP4C, CHPF2, CIAO1, CITED4, CKLF, COL6A3, COQ10B, CPD, CPEB4, CRYBG2, CSF1, CSRNP1, CST3, CTSD, CTTN, CTU2, CYP51A1, DCAF4,
DDX31, DLL1, DMPK, DMWD, DPF3, DRAXIN, DUSP2, DUSP6, DYNLT3, EGLN3, EGR1, EGR2, EGR3, EGR4, EMP1, ENPEP, ENTR1, EPOP, EPS8, FAAP100, FARP1, FASLG, FLT4, FNDC3B, FOS,
FOSL1, FOXB1, FXYD2, FYTTD1, FZD6, GAS7, GCLC, GCNT1, GFY, GOLGA3, GPAT3, GPR157, HERC6, HKDC1, HMGB3P32, HMGCR, HMGCS1, HMOX1, HOMER2, HSPA6, HTRA1, ICA1, IFITM10, IGF1, IGF2,
IL10RA, IL18R1, IL1R1, IL27RA, IL2RB, INSC, INTS6, ITGAX, JAG2, JAZF1, JUN, JUNB, KIR3DX1, KIT, KLF5, KLF6, KLHL35, LDLR, LILRA2, LLNLF-187D8.1, LMNA, LPAL2, LRRC75B, LTA, MAFF,
MAP9, MAT2A, MATK, MBOAT7, MBTPS2, MCOLN3, MKNK1, MLC1, MLLT6, MOB3C, NABP1, NDFIP2, NECAB3, NECTIN1, NEK6, NOXA1, NR4A3, NSMF, NUDT16L2P, OSGIN1, OSTM1, OTOG, P2RX1, PALD1, PALS2,
PDLIM7, PHACTR1, PHLDA1, PHLDA2, PITPNA, PLAU, PLK3, PLXNA3, PMPCA, POLR3D, PON2, PPAN, PPP1R14C, PPP1R15A, PPP2R2C, PPP3CA, PRMT2IP, PRNP, PSEN2, PSPC1, PTPN12, QSOX1, RASL11B, RCBTB2, RGS16,
RGS3, RHOB, RHOU, RNF130, RPS6KC1, RRAS2, RRN3P1, RSAD2, RXRA, SAMD10, SBDS, SDE2, SDF4, SELENOS, SH2D4A, SHB, SKIL, SLC12A8, SLC20A1P2, SLC30A1, SLC41A2, SLC46A1, SLC7A5, SOBP, SOCS3,
SPIRE1, SPRY4, SRPRB, SRXN1, STARD4, STX1A, SUPV3L1, TAS1R3, TDRD7, TGM2, TGM5, THBS1, TIAM2, TLE1, TLE3, TLR4, TMEM150A, TMEM200A, TMEM216, TMEM229B, TMEM43, TNFRSF10A, TNFRSF18, TNFRSF4, TOLLIP,
TP53I11, TRPV3, TXNRD1, TXNRD3, UBXN10, UFM1, ULBP2, UNC93B1, VASH1, VCAN, VPS9D1, VWA7, WNT11, WNT7B, XCL1, YRDC, ZC3H12A, ZDHHC23, ZFYVE27, ZNF35, ZNF469, ZNF485, ZNF683, ZNF783, ZSCAN9

Down-regulated or lower (250):
FAS, HAUS4, SLFN13, KIF2C, VAMP5, CNTRL, PGM1, SPICE1, IDH1, PSIP1, CEP152, KIF4A, NDC80, DMC1, YEATS4, HMGA1, LBR, GPHN, POLD1, FAM110A, LIN54, UGP2, TNFSF8, CBX5, FNBP1,
BUB1B, HJURP, AIF1, CDT1, MPHOSPH9, SLC39A1, BRCA1, RFC1, SLC43A1, BRD3, LIMK2, SKA2, MYO1C, PAM, CDC7, AKIP1, FANCI, DLG3, CTNNAL1, CLSTN1, CIT, RFX7, PCLAF, SAC3D1, PPP2R5D,
NCAPG2, NRM, LUZP1, EFNA4, POLQ, ATAD2, HAUS8, KATNAL1, CENPA, SKA1, CCNB2, EME1, AURKB, FDXR, PLK4, HASPIN, PTTG1, ECT2, TCF19, PARPBP, SDHA, POC1A, ASF1B, SPTBN1, SH3KBP1,
ATF7IP, TRERF1, CEP57, CDCA5, TRIM59, CDKN2C, HPSE, TPX2, CDK19, PARD6A, STMN1, DUSP16, SNRPA, PCNT, SPC24, KIF15, MBNL2, FANCD2, NIN, EZH2, CKAP2, HMGB2, CDK2, CD86, PRIM1,
TTLL5, YEATS2, ABCC1, CENPU, CERKL, USP28, ANP32E, CHEK2, AFF1, GMDS, STIL, H1-10, CCDC117, SMC2, SP1, NCAPD2, RPA3, ELMO1, ITGA4, WDR76, C18orf54, TECR, ANKRD34A, RORA, CENPE,
DLGAP5, PSRC1, DDB2, NPAT, NEK2, MCCC1, DEK, MAP3K5, ATXN1, MAP2K6, MYBL2, DOCK9, MIS18BP1, FBXO5, NCAPG, DUT, INCENP, UBR7, APAF1, E2F8, NMRAL1, HADH, CCDC34, FANCG, GPR19,
KIF24, PASK, CDC25C, GK, MBNL3, SHMT1, CTDSP2, DEPDC1B, PDK3, CARHSP1, H2AZ1, ARHGAP19, MYB, FAF1, RUMY2, E2F2, MXD3, CENPH, MBNL1, NSD2, KLHDC3, TIFA, MLH1, FOXM1, KIF18A,
BRCA2, NUMA1, RAD51AP1, RNPEP, OXCT1, MRE11, SIK2, TNIK, STAT5A, GNAS, TTK, ASF1A, ATAD5, CEP128, IRF4, MND1, STAT5B, CMTM7, KIF22, GOLGA7B, RAD21, RAD54L, H2AZ2, FYB1, RRM1,
IDH2, IRAG2, ORC1, RBBP9, GBP4, PDS5B, C4orf46, ABHD3, GALM, BRIP1, TICRR, ZGRF1, RAD51, MAP4K2, SLC2A4RG, APBB1IP, PRR11, NEIL3, NCAPD3, IQGAP3, ANO6, PLXNB2, NUF2, CAT, SNN,
PKMYT1, SLA, FAM111A, C21orf58, CD84, PIH1D1, RACGAP1, CCDC28B, HAUS1, ARID5B, TOP2A, NUSAP1, SGO1, BUB1, ADA, HNRNPUL2-BSCL2, NCAPH, CKS1B, TIMELESS, GPSM2, ASPM, PRPS2, CCNF, NDE1, CEMIP2
